# A549 ELLAGIC ACID 1ΜM 72H

Organism: Homo sapiens
Source: Enrichr library Sciplex Drug Perturbation Signatures 2025
Set type: genes differentially expressed after treatment with a drug or compound
Resource: https://jaspar.elixir.no/

Up-regulated or higher (498):
NDEL1 DNHD1 ANXA4 BIRC6 LONP2 ATP2A2 FCHO2 CP SNX14 PPFIBP1 TMOD3 RBM39 CNKSR3 PRMT2 HDLBP PPP3CA SLC2A3 HILPDA CEMIP CTSL VCAN DAPK2 WWP1 MUC5B ABCC3
OPA3 PPP1R13B XIAP SLC35F5 POLR1D SIRT1 NFX1 LTBP1 YEATS2 IGF2BP2 SLC7A6 TRA2A GTF2I ZSWIM5 CHD9 MIPOL1 ANKRD16 AKIRIN1 KAT6B GOLGB1 SLC22A23 KLF7 SRSF4 EPS8 DSCAML1
COL4A3 IFT81 UBE2G1 MACROD2 GNE CD109 TRAM1 MCU SP3 FGD6 SLC30A9 EXT1 EIF4B APP MYO1D STK38L PLCB4 TANK HACD1 ADAM17 ARHGAP9 CATSPERB ZMYM2 ATP2B1 CRIM1
CHGB TBC1D5 XPOT TAF3 LMF1 CLYBL RGS17 THSD4 PBX1 BTRC BRD10 PIK3CB MSI2 CA12 LRRC23 CDK13 TOM1L2 ASCC1 DHRS3 FRMD8 FGB DYM STAMBP LDLRAD4 TNFSF15
DHX37 EPN2 CEP95 SNAP25 TMED10 KEAP1 CHD4 ATOSA PSD3 RBM3 SRGAP1 SFSWAP MUC5AC PYGL RNF149 IGF1R EIF1 IL13RA1 SCFD1 ARHGEF12 HSPG2 NPEPPS KIF13B TXNDC11 CPLANE1
LGR4 TNFRSF10D NUP35 DNASE2 PRDM4 NSD1 LINGO2 OLFM2 SFMBT2 RBBP8 NCOA1 CUX1 PRKCA RARRES1 EIF4G3 MRPL13 MXD4 ARL4C ARHGEF28 BMPR1B TNKS DENND4C CPM RAB6A CCDC97
PTBP3 KSR1 LAMB1 BNIP3L FCHSD2 ITSN2 CACNA1D XBP1 RALGAPA1 USP15 PDIA3 EPC1 RPS18 CFH STRN3 TXNDC15 PNPLA8 FOXN2 PTPRJ RPL7 TP53BP1 SCARA5 SSR1 MYL12A GALNT10
SNX8 STXBP5 APTX ITGB1 CST3 TCP11L1 INO80 GRAMD1A SCRN1 LAMA5 HECW1 SLC22A3 TMEM168 TNFRSF10B OGA PBX3 PRP4K ZHX2 PDGFD PSPC1 RHOBTB1 KIAA0319L ALCAM MTHFD1L XYLB
PTGS2 KIAA1549 NPAS2 NIPSNAP1 GPCPD1 PDE4D POF1B CNTNAP3B SAMD4A LIMCH1 USP43 CSTPP1 ALG13 BTBD2 PGK1 WASHC4 COPA HS2ST1 FBXO11 PMEPA1 MCFD2 PTPRK SMAD6 GALNT15 ARHGAP26
ETNK1 PDXDC1 DYNC2I1 STX16 TRAPPC10 PAPPA DNAJC3 ECPAS HIP1 ZBTB20 SPTLC2 GNB1 STAT6 GLYR1 CNKSR2 MTMR12 RORA COL4A5 CADM2 PPP2CB SEC31A MCTP1 CRK ARHGAP29 SERPINB1
PSEN1 ERO1B ARHGAP12 SLC35F3 LRCH1 PHF20 OPHN1 MAML3 RAD23B VPS13C CYB5B STT3B FA2H FRY DUSP16 SREBF2 SLC17A5 FOXP1 BMP6 SUMF1 EVL CD2AP TM4SF1 GFPT1 MRTFB
PCCA EML4 PGM2L1 LRMDA NRG1 GLG1 ZNF609 RBPMS CNTN1 CNTNAP3 MORF4L1 RHOA SHANK2 ZEB1 PLEKHA5 CMPK1 TMEM41B ERC1 SHLD1 GARNL3 SH3RF1 LARGE1 EIF3M CYP3A5 PCGF5
C5 CAMK1D PAN3 PON2 BBS9 TFPI WDR37 TP63 ITGB4 BAG1 PAFAH1B1 SMIM8 ILF3 PHC3 MTCL1 XPR1 PDE3A BTBD7 TYW1 EEPD1 PPP4R3A PAPSS2 AKAP9 SPPL3 CPEB4
CSGALNACT1 UQCRC1 RPS6KB1 NRDE2 PIH1D1 ADGRA3 CLEC16A SVIL FGA YTHDF3 DYNC1H1 CALCOCO2 SH3RF2 DUSP5 R3HDM2 ENOSF1 EIF2AK3 STAU1 RPL9 GAREM1 PLCB1 USP53 MGLL SLC35E3 HMG20A
NR1D2 DAPK1 PLA2G4A DKK1 FBXL20 RBM41 LRP10 TNS3 RAPGEF1 IGSF1 CSPP1 HSF1 CDK19 LGALS12 ATPAF1 PER2 ANK3 MTUS1 PDK4 NR4A1 ABLIM1 TRAPPC12 ZNF346 PDLIM1 ZFX
OSMR RHPN2 NTN4 GBE1 GABPB1 WDR59 MEF2A TTF2 DIP2C NBEAL1 MTSS1 TMTC2 RIN2 RPLP2 PIGN SH3PXD2A RPS17 KLHL5 EPB41 AKAP12 ZBTB35 CACNB2 NIPA1 FMNL2 TTLL6
NFAT5 SLC4A7 SLC35E4 RPL31 YJU2 EXOC6 PNISR PROSER2 PLOD2 ASPH DENND4A RHEB CDC42BPA PAIP2 RNF145 FILIP1 ITM2C EGLN1 DFFA SNRNP200 CERS6 DRAM1 VPS54 TM4SF20 SANBR
FGL1 TBC1D8 HDAC5 CFAP36 LPGAT1 KMT5B ALDH3B1 ITGB5 ITPR2 FBXO28 SH3D19 KDM5A RAB27A TSC22D1 ANKRD44 UACA AGFG1 USP33 ARIH1 GCNT2 CASK NEB SLC45A4 NEO1 ZNF618
BCAS1 CDR2 DHX32 PTPN3 PITPNA CCNK RAB3GAP1 WDR72 RICTOR PCMTD1 UTRN PRG2 PTPRM ZFAND6 BAIAP2L1 FGG PRKAA1 ZC3H12C ST6GAL2 P4HA1 ANGPTL4 METTL25 ZNF638 BAZ2B TAOK3
RNF19A TFF1 RAP1GAP2 TTLL10 PPIB RNF130 GSK3B FNDC3A IL15 DENND5B PRKD1 NIPBL MIB1 PPP1CB EXOC6B PDE8A ENSA GCC2 MAP2K2 MAPRE2 POGZ DEK WIPF2

Down-regulated or lower (500):
NAA25, RBL1, EEA1, CUEDC1, PDLIM5, ARL15, PLS1, GPRC5A, WDFY3, CTCF, DTL, RNF213, NHSL1, RNF43, EIF4G2, PTMS, IPO9, GSTP1, DDB2, NR6A1, ARPC2, GCN1, VMP1, MGST3, MRPS25,
SPOP, AVPI1, MAP1B, HNRNPU, MGST1, NMRAL1, MYO1E, MLEC, ARHGAP11B, ARHGAP17, TESC, LDHB, NDUFS1, GOLM2, VRK1, ENO1, CDK5RAP2, SAE1, BRCA1, NR5A2, S100A6, CGGBP1, RNASE3, CLPTM1, PARPBP,
BSG, RILPL1, MYO1B, PPM1H, NCOR2, B4GALT5, POTEF, USP9X, ABL2, SMC3, TMSB10, ADAM10, QSER1, WDR43, TBCA, KYNU, FGD4, RPS6, HNRNPC, SIPA1L3, ABCC1, RPL7L1, EXOC4, CBX5, CTSD,
SPECC1, VCL, FADS2, RHBDD3, TUFM, UBE2J2, FTH1, SFTPA2, DIAPH3, HSPA8, LIN9, EP300, SAP30BP, TPR, RBFOX2, CSE1L, IGFBP6, CAPZB, KPNB1, ATAD2, COX8A, RPL12, FAM222B, KRT19, CAMK2D,
PCDHGA5, RAD51B, KRT81, COASY, ZRANB3, EPHX1, EREG, RAD21, FTO, FBL, RPSA, SNX4, NOP58, PDE10A, ARFGEF2, PSMD1, ATP6V0A1, MYO10, EXT2, TKT, WWC1, STX8, SCAF11, IMMP2L, HADHA,
CCT4, CERT1, CLU, LRRFIP2, FAM120B, NCOR1, AK1, ABCC2, LUC7L, PKM, SAP130, SNRPB, PHF3, GPATCH2, SETD3, HMMR, UBE3C, GRB10, PRMT7, PKN1, VPS72, KDELR2, RPL18, ERRFI1, PRKDC,
BRCA2, LDLR, PAWR, ATP5MC1, SIK3, PDIA6, HSP90AA1, RPLP1, ASH1L, AKR1B1, TNFRSF10A, VIM, CD151, PDE7A, KRT7, PACS1, PSMB7, CCDC88A, PARD3, DCBLD2, MKI67, SCD, POLR1A, SERPINE1, UBB,
RSPO3, IQGAP1, CHN1, TCF12, KAT6A, RARB, CLDN2, MYL6, NR3C1, RACK1, CASP8AP2, ATP1B1, PPP4R1, MYO5A, PISD, PAPOLA, SERPINA2, KNTC1, RPL19, TPX2, LPP, CAPNS1, URI1, GRB2, TOP2A,
STIL, P3H4, NPLOC4, ABTB2, RANBP17, MAP3K13, AOPEP, CENPI, EPB41L1, CD44, GPATCH2L, CLASP2, KPNA2, POM121C, CUL3, COX6A1, COP1, EIF2S3, UBE2E2, KMT2E, PHF14, WDHD1, CCT3, SMAD5, PHGDH,
NUP153, GRAMD1B, STXBP4, SKIC3, DDX50, KDM6A, SMC4, CMSS1, FAM219A, PTP4A1, STAT3, CUTA, ENAH, EEF2, CREBBP, NUDCD3, REPS1, SMARCC1, HCFC1, RBFOX3, VTI1A, ARL6IP6, PNKD, SYNE2, ASXL2,
NF1, SPTBN1, YWHAB, PUS7, HINT1, MCPH1, AKAP13, KCMF1, RPS3, TMEM135, NRCAM, SLC7A11, EPRS1, KIF14, EIF3I, DIAPH2, ARHGAP35, NEMF, FTL, LARP1, NQO1, WDR62, PDE4B, PCDHB16, ALDH3A1,
CENPP, GFOD1, MARK3, VEZT, PPP1R12A, HACD3, EEIG1, SLC38A9, RPS19, DSTN, ANAPC11, ATRX, NSD2, PPM1G, SUGP2, EFNA5, HIF1A, ASPM, ANP32A, BASP1, TLN1, CEMIP2, PCM1, SHMT1, RPL32,
EIF5AL1, PTOV1, VDAC2, LASP1, ALDH3A2, BAZ1B, R3HDM1, PHB1, HERC4, PIP4K2A, HSPD1, FANCI, FAM234A, CCNI, ELP4, KIF18B, PRRC2C, HP1BP3, CYRIB, ZMPSTE24, FANCC, GAPDH, AVL9, MEIS2, ALDH1A1,
ATP1B3, ZNF106, RSL1D1, CMIP, TXNRD1, NSMCE2, RBBP4, RARS2, COBLL1, WWOX, SPIDR, UXS1, GSPT1, SLC1A5, POLK, TK1, SUCLG2, NCAPD2, SNRNP70, SGMS1, DNA2, ACACA, ADCY9, PRKD2, USP47,
HEATR5B, FLNB, ACAP2, KMT2A, DNAJC5, MAP4, SLC3A2, ZMYND11, AP2A1, AARS1, LDHA, NFIB, CALM2, AKR1B10, PRRC2B, MKLN1, TASOR2, ZSWIM6, DDX6, TUBA1B, TRIM66, ATP6AP2, RTN4, PRKAR2A, EIF3A,
CALR, ZNF146, BTBD9, PDCD6IP, KRT8, POLR2B, NRP1, MPG, GPBP1, DDX5, DDAH1, CEP112, GPC6, ARHGDIA, DDI2, LRP6, RPS29, PLEKHA7, DIAPH1, CNNM2, TIAL1, PSMF1, VWA8, IGF2BP3, IQGAP2,
KIF4A, GCLM, MYO19, ECT2, S100A11, KRT18, H3-3B, JMJD1C, TUBB, LCLAT1, ATG10, RPL3, TPI1, RBL2, DDX17, EFL1, TBC1D22A, ACTN1, BLVRB, PELP1, LOC112694756, ANXA1, CENPF, ST7L, ZCCHC7,
SMG6, HIPK2, PLEC, TJP1, SREBF1, SRRM2, ANXA2, ACTN4, PTER, CLASP1, DDX10, RAD18, UBA2, RPS2, AKR1C1, TRIP12, TRAF3, THADA, PA2G4, FLNA, NLN, INTS2, UCK2, CHD8, MYADM,
SPRED2, DYNC2I2, LRP1B, TRIM28, PTGES3, VSIG10, VARS1, FRAS1, NRIP1, WDR70, ZNF281, YTHDC2, ZNRF3, AKR1C2, MUSK, RBMX, ATG7, OLA1, BUD23, UBL4A, KTN1, RDX, AP2S1, GNPDA1, SLC38A10,
ABTB3, AKR1C3, RSF1, SINHCAF, TAGLN2, SON, RPS11, ANP32B, KIF3B, EPB41L4A, FAM168B, NLGN4Y, AP1S3, PRDX1, RAB10, KLF12, DHDDS, TOR1AIP2, PFN1, ZFR, SSH2, SENP6, MIPEP, LETMD1, PRC1
